# KCNJ11

Organism: Homo sapiens
Source: Harmonizome dataset CM4AI KOLF21J CRISPRi Gene Perturbation Atlas
Set type: gene perturbation
Association: gene-gene perturbation associations by differential expression of gene A following perturbation of gene B
Measurement: gene expression by RNA-seq

potassium channel, inwardly rectifying subfamily J, member 11. Potassium channels are present in most mammalian cells, where they participate in a wide range of physiologic responses. The protein encoded by this gene is an integral membrane protein and inward-rectifier type potassium channel. The encoded protein, which has a greater tendency to allow potassium to flow into a cell rather than out of a cell, is controlled by G-proteins and is found associated with the sulfonylurea receptor SUR. Mutations in this gene are a cause of familial persistent hyperinsulinemic hypoglycemia of infancy (PHHI), an autosomal recessive disorder characterized by unregulated insulin secretion. Defects in this gene may also contribute to autosomal dominant non-insulin-dependent diabetes mellitus type II (NIDDM), transient neonatal diabetes mellitus type 3 (TNDM3), and permanent neonatal diabetes mellitus (PNDM). Multiple alternatively spliced transcript variants that encode different protein isoforms have been described for this gene. [provided by RefSeq, Oct 2009] (NCBI Entrez Gene Database, 3767)

Increased expression (256):
MSX2, ATG4A, MYL5, ABCA4, PNLDC1, LHX6, ERAP2, CD180, KRTAP13-4, BMP5, RASSF6, MYOT, ANKK1, CACNA1S, OR11A1, GPR101, MUC20, CRYGB, B3GNT8, LSP1, FCGR3A, ACADL, PIWIL1, CYP3A43, ST18,
GPR37L1, FOXP3, MYEOV, ABCD2, ANKRD2, RDH8, SDSL, POU5F2, FAM228A, NPC1L1, C7orf57, WNT9B, C5orf46, HTR3E, CEACAM20, BANF2, TCN1, ZBED6, HLX, NXPH3, TAS2R3, ANGPT4, SYCP2, SOX10, DEGS2,
SLC25A45, FAM153A, SPINK6, WEE2, KLRK1, RNF17, KIRREL2, NTRK2, RASL10A, MYO7A, FAM167B, SCN2B, SERPINA12, FPR1, OR2AG1, FPR3, PTGDR2, POSTN, TRPV5, PTGER1, TDRD1, NLRP10, MS4A18, CHRD, SLC23A1,
SLC23A3, IRF8, SOX21, PAX9, DMRTC1B, IZUMO1, RHOXF2, XCL1, TLX1, CLDN9, PSCA, KCNJ15, BCO1, LYL1, LRRC72, ISLR, FAM236D, CATIP, CFAP47, CCDC197, CHIT1, ALOXE3, COX7B2, CYP1A1, WFDC6,
SLC6A13, MAB21L1, CALHM5, DRD3, PLPP4, LMOD3, SLCO2B1, CAMK2B, ESPNL, PCDHAC1, CCNA1, DKK1, SYT5, TEX26, SLC17A3, MAP3K4-AS1, HLA-G, LOC124903233, B4GALNT2, H4C12, OTOP2, INSYN1, SOSTDC1, LOC124902436, PSG8,
MYH7B, HSPA1L, FGF17, RORC, CYBB, KRT15, GBA3, PDF, PDC, MORC1, ST6GALNAC1, BOLL, KIF4B, FGF18, NPAS4, MMP1, ROM1, NUTM2A, ACKR2, LPAR5, CYTH4, PCDHGB2, BTBD6, SHISAL1, EFCAB9,
CHRM4, CCN6, C11orf91, GAGE10, H1-6, CXCR6, CPSF4L, CRYBB2, FAM222A, CD86, IGF1, CACNA1H, PA2G4, C16orf86, PLK3, ADAM11, ARHGEF15, ANKRD31, TFF3, MYORG, GTF2IRD2, NAGPA, B9D1, DUS2, DNMT3B,
KCNK6, NRBP2, FLAD1, AHI1, YWHAH, PRPF3, KCNN1, NBPF10, CAV2, CTDSP1, NXT1, SEC14L6, MYCBPAP, DVL1, FKBPL, GBA2, EAPP, KLHDC7A, NXT2, GPRASP1, PIKFYVE, TRIM52, S100A2, CORO7, KCNMB2,
PSMB3, MEPCE, SRSF3, HNRNPUL1, HYI, AMMECR1, SHISA8, RCSD1, PSMC4, MACROD1, PMM2, CBLB, MTA1, KPNA4, ZNF514, KBTBD6, YTHDF2, PRDM4, UQCR10, BBS1, DDIAS, DRG2, CDK7, ORMDL3, HEXIM1,
DUSP16, UBE2V2, ATXN7L3, AP2A1, S100A4, IL4R, EEF2, ANAPC7, PLCD3, WASHC3, CPSF3, FIZ1, UPRT, MRPL33, SLC19A2, MOCS1, TRAPPC5, GKAP1, THAP2, RTN4, EVC2, METTL2B, MEGF8, APLF, LRRC42,
MFSD2B, ARNT, SLC2A1, NAA30, POLR2I, SYTL2

Decreased expression (104):
RELT CDH6 TTLL2 IGSF9 HYPK RIN1 ANPEP RGPD8 VDR TRIM73 CX3CL1 RASGRP3 RLN1 AJM1 RFX6 NR4A3 OPN1SW PTX3 HEATR9 RGPD6 FAM13C OR52P1 SPRR2F FOXN4 SLC2A9
REP15 PRG4 PGLYRP1 ARHGEF33 OR2A12 PCDHA1 ABCC9 KCNH4 MC5R ATP6V0A4 GSTT2B SLC31A2 CXCR2 CDH10 CBX8 SCARF1 LRRC32 KLK7 ARHGAP40 BTG4 PRSS53 ACOX2 ZSWIM3 PHYHIP OGFOD2
NVL TPP2 ITPKC LRRC3B SP1 CDK5RAP3 PCSK4 SYCE2 H2AC16 TAF15 ESYT3 MYLK3 NPIPA5 SPAG1 CCDC121 MANSC1 MACROH2A2 ANXA2 PWWP3B ZNF707 GIPC1 MRPL42 NOMO3 CPA6 DOC2A
H2BC26 CZIB KIF21B RNASE4 FLRT1 SNRNP200 LMTK1 MARCHF10 CWF19L2 INSC DEF8 POLG ZNF557 SLC9A7 ADAM32 FAM184B AP1AR ZSCAN2 GPSM1 PAK5 PLAG1 TUBGCP2 PRR11 PLPP7 RNF6
EDC4 COMMD10 STK4 SLC1A3
